Silenced gene: CALML4
Species: Homo sapiens
Database: CM4AI KOLF21J CRISPRi Gene Perturbation Atlas, Harmonizome

Up-regulated genes (210):
WNT7A, WNT10A, RTL5, TMEM89, CIMIP6, ZNF728, NPR1, CELA2A, KCNE4, FRRS1, ITPR2, KRT17, ARHGAP35, NRK, BAIAP2L1, ATP13A2, PLEK2, SDR16C5, BEND2, MECOM, PAM16, RBM23, LCN8, DTNB, OR6F1,
INPP5D, SPP2, OXGR1, NKX3-1, KCNT1, FKBP1C, GP1BB, CH25H, GFRA3, LIM2, P2RX3, RHBDL1, NEK11, SLC10A6, PPM1A, BTN1A1, ACOT12, WT1, LOC124906892, PCDHA8, MCHR1, SP8, ACSM4, LGALS12, SIX2,
MAGEA10, UPK2, PNPLA1, C10orf67, MYOM2, KIF4B, SLC30A4, TTC17, ARL5C, LIPI, MKRN3, MYBPC3, P2RX6, PDIA2, ROPN1L, LTF, KIF19, FZD1, UGT2B7, DMAC1, SLC5A4, ANKS4B, ABRA, WNT1, SULT1B1,
SCRT2, CCNG2, PTH2, CDO1, SPDYE9, PLP2, SRPK3, KCNA5, SLC10A5, CSF3R, FNDC3A, KIAA1755, SLC17A8, CSNK1D, RASAL2, OOSP3, LRP12, CLDN2, DUSP9, GALNT5, CYP4F12, GMPS, YES1, PHACTR4, SMN2,
GRIA2, QRFP, FEZF2, AKR7A3, SBF2, NPIPA3, RNF26, SLC1A7, SLFN11, NKPD1, LBP, ZNF587B, SLC5A7, SLC26A4, DLG1, ACVR2A, DMBX1, PTPRC, LAPTM5, DCAF4L2, TAS2R41, DIO3, SLC5A9, ANGPTL8, DGCR6,
HAL, NR0B1, ANXA8, RNF113B, TRPC5OS, APMAP, ALPK2, FBXO47, NUPR1, NXPE2, TNFRSF17, PDCD1, SLC9A7, OR51B2, C9orf78, TXNDC8, TTLL8, TERB2, AIRE, SERPINA12, RUFY4, MR1, C1orf174, KRT23, LRRC15,
OR7C1, SSU72L4, PDZD8, HNRNPR, CLDN16, GBP2, SSTR1, NPAP1, BIRC3, TUBAL3, TSC1, RELL1, BTNL9, CCDC42, BICD2, GARIN1A, ARR3, GCSH, MMD, PCDHB1, SP9, MUC17, DQX1, EN2, SLC25A2,
EPS8L3, ZNF766, OR11G2, ABCA8, KLRF1, CLCA2, FOXA2, TPSB2, CNN2, TRIM62, IRX6, BPIFC, ACVRL1, ELP1, DDX53, ADGB, SLC9C2, CD151, PRG4, KCNIP4, CPEB2, KIAA0319L, SMAD9, MRFAP1L2, PDYN,
C8orf90, FGFRL1, GPR142, DHX35, HSPA4L, SORBS3, LY6G6F, UGT2B15, TMEM121, SCEL
